Organism: Homo sapiens
Source: CM4AI KOLF21J CRISPRi Gene Perturbation Atlas, Harmonizome

Up-regulated genes (231):
ACSM5 ADTRP AFM AHSG ALX4 AMBP AMH ANKRD26 APBB1IP AQP6 AQP7 ARHGDIB ARHGEF15 ARL13A ARPC5 ASCL2 ASCL5 ASMT AURKC AZGP1 C2orf80 C6orf47 C7orf57 CASP8AP2 CCDC116
CCDC87 CCND3 CCR9 CD274 CD3D CD52 CD6 CELF3 CFAP61 CFAP97D2 CHRNA1 CHRNA10 CHRNG CKM CLDN5 CLIC2 CLTA CLVS2 COL19A1 COL9A2 CUL9 CXCL2 CXCR6 CYBRD1 CYP51A1
DCAF12L2 DEFA6 DEFB106B DEFB131A DEFB134 DEXI DHFR2 DIPK2B DLK1 DNAI7 DRD3 ENTPD8 ETNK1 FABP4 FAM131C FBLIM1 FBXO15 FGB FIBP FLRT3 FNTA FOXF1 FRG2C FSHR FUT3
GAGE10 GARIN6 GCSAML GGH GNRH1 GOLGA6C GOLGA6D GOLGA8R GRHL3 GRIN1 H3C13 HBA2 HLA-DQA1 HS3ST6 HTR1B IGF2 IHO1 IL12RB1 IL19 INSM1 ITGA11 KCNA2 KCNT1 KLHL26 KLK2
KLK7 KRTAP12-1 LCP2 LGALS9 LORICRIN LRRC20 LRRC28 LRRC74A LSP1 LTBP2 LTF MATCAP2 MBTD1 MEIKIN METAP2 MGAT4D MINAR2 MOS MPPED1 MS4A13 MUC22 MYF6 MYL10 MYPOP NECTIN4
NFAM1 NGB NLRP1 NLRP3 NOTUM NOX1 OGFOD3 OIP5 OLIG1 OR2A7 OR2AJ1 OR2B11 OR2B6 OR6F1 OR7D2 OSBPL2 OTOP2 OTP OVOL3 P2RX3 P2RX6 P2RY8 PATE4 PCDHA3 PCDHAC2
PCDHB11 PCDHGA7 PGF PGK1 PLA2G4E PLEKHG4 PLS3 PMP2 POTEI POTEJ PPP1CB PROX2 PRR18 PRR35 PRSS41 PSD2 PYHIN1 RAB44 RHEX RHOBTB3 RIN1 RND3 RNF222 RPA4 RPL3L
RPS3A RRAD RUFY4 RUMY2 S100P SCNN1G SEC14L4 SERPINF2 SGCB SGPL1 SIK1 SLC25A3 SLC6A17 SMIM31 SMIM35 SNAI2 SNCB SNRPN SOAT2 SP6 SPAAR SPAG6 SPDYE2B SPINT3 SRGAP2C
STC1 SULT6B1 SUN1 SUPT20HL1 SYNGR3 SYT5 TEKT5 TERB1 THAP9 TLE6 TM4SF19 TMC4 TMEM184A TMEM86A TMPRSS3 TNFSF4 TNKS TNNI1 TOMM40L TPM2 TSPYL5 TSSK1B UHRF2 ULBP1 UPK3B
WDFY4 WFDC10A ZBTB21 ZC3H12D ZNF445 ZPLD1

Silenced gene: R3HDM4
